Organism: Homo sapiens
Source: Harmonizome dataset NIBR DRUG-seq U2OS MoA Box Gene Expression Profiles
Set type: drug perturbation
Association: gene-drug perturbation associations by differential expression of gene following drug perturbation
Measurement: gene expression by RNA-seq

Increased expression (67):
- RPL37A (ribosomal protein L37a)
- RPS27 (ribosomal protein S27)
- NDUFC2 (NADH:ubiquinone oxidoreductase subunit C2)
- ROMO1 (reactive oxygen species modulator 1)
- ATOX1 (antioxidant 1 copper chaperone)
- LOC112694756 (uncharaterized LOC112694756)
- NDUFA9 (NADH:ubiquinone oxidoreductase subunit A9)
- RPL38 (ribosomal protein L38)
- SNRPB (small nuclear ribonucleoprotein polypeptides B and B1)
- CCT7 (chaperonin containing TCP1 subunit 7)
- VPS28 (VPS28 subunit of ESCRT-I)
- MTLN (mitoregulin)
- RPLP2 (ribosomal protein lateral stalk subunit P2)
- COX8A (cytochrome c oxidase subunit 8A)
- RPLP1 (ribosomal protein lateral stalk subunit P1)
- TMEM9 (transmembrane protein 9)
- RPS15 (ribosomal protein S15)
- MRPL14 (mitochondrial ribosomal protein L14)
- DOK7 (docking protein 7)
- C19orf33 (chromosome 19 open reading frame 33)
- MYL12B (myosin light chain 12B)
- UQCR10 (ubiquinol-cytochrome c reductase, complex III subunit X)
- UQCC3 (ubiquinol-cytochrome c reductase complex assembly factor 3)
- TUFM (Tu translation elongation factor, mitochondrial)
- SCAND1 (SCAN domain containing 1)
- EIF5AL1 (eukaryotic translation initiation factor 5A like 1)
- PHGDH (phosphoglycerate dehydrogenase)
- RPL37 (ribosomal protein L37)
- UBB (ubiquitin B)
- BLVRB (biliverdin reductase B)
- PRDX5 (peroxiredoxin 5)
- NF2 (NF2, moesin-ezrin-radixin like (MERLIN) tumor suppressor)
- GAPDH (glyceraldehyde-3-phosphate dehydrogenase)
- SNRPD2 (small nuclear ribonucleoprotein D2 polypeptide)
- COX6B1 (cytochrome c oxidase subunit 6B1)
- TIMP1 (TIMP metallopeptidase inhibitor 1)
- NUDT1 (nudix hydrolase 1)
- HDGF (heparin binding growth factor)
- TBCB (tubulin folding cofactor B)
- SHISA5 (shisa family member 5)
- PSMC3 (proteasome 26S subunit, ATPase 3)
- GSDMD (gasdermin D)
- NDUFS7 (NADH:ubiquinone oxidoreductase core subunit S7)
- MT1E (metallothionein 1E)
- ASL (argininosuccinate lyase)
- NDUFA3 (NADH:ubiquinone oxidoreductase subunit A3)
- SSNA1 (SS nuclear autoantigen 1)
- TRAP1 (TNF receptor associated protein 1)
- DTYMK (deoxythymidylate kinase)
- TIMM17B (translocase of inner mitochondrial membrane 17B)
- FIS1 (fission, mitochondrial 1)
- RPS14 (ribosomal protein S14)
- ASAH1 (N-acylsphingosine amidohydrolase 1)
- S100A6 (S100 calcium binding protein A6)
- CCNI (cyclin I)
- RPL18 (ribosomal protein L18)
- AURKAIP1 (aurora kinase A interacting protein 1)
- ADRM1 (ADRM1 26S proteasome ubiquitin receptor)
- HSPB1 (heat shock protein family B (small) member 1)
- IMPDH2 (inosine monophosphate dehydrogenase 2)
- KLHDC3 (kelch domain containing 3)
- RPS21 (ribosomal protein S21)
- LSM7 (LSM7 homolog, U6 small nuclear RNA and mRNA degradation associated)
- PTOV1 (PTOV1 extended AT-hook containing adaptor protein)
- RPS15A (ribosomal protein S15a)
- RPS29 (ribosomal protein S29)
- KRT17 (keratin 17)

Decreased expression (7):
- MCM3 (minichromosome maintenance complex component 3)
- MAGED1 (MAGE family member D1)
- ZDHHC4 (zDHHC palmitoyltransferase 4)
- RORA (RAR related orphan receptor A)
- VAPA (VAMP associated protein A)
- CCDC117 (coiled-coil domain containing 117)
- NSD2 (nuclear receptor binding SET domain protein 2)

Gene list: BD-27-CC87_0.1uM
Dose=0.1uM, Amlexanox, Mediator Release Inhibitors targeting S100A12, S100A13 (Novartis, 2161)
Link: https://pubchem.ncbi.nlm.nih.gov/compound/2161
